Organism: Homo sapiens
Source: Enrichr library LINCS L1000 Chem Pert
Set type: genes differentially expressed after treatment with a drug or compound
Resource: https://clue.io/

Up-regulated or higher (145):
- FOLH1 (folate hydrolase 1)
- SELENOP (selenoprotein P)
- IL7R (interleukin 7 receptor)
- LGALS3 (galectin 3)
- PCDH17 (protocadherin 17)
- S100A8 (S100 calcium binding protein A8)
- TXNIP (thioredoxin interacting protein)
- CYP2J2 (cytochrome P450 family 2 subfamily J member 2)
- RGS16 (regulator of G protein signaling 16)
- IFITM1 (interferon induced transmembrane protein 1)
- SULF1 (sulfatase 1)
- SERPINF1 (serpin family F member 1)
- CCL5 (C-C motif chemokine ligand 5)
- CP (ceruloplasmin)
- TMEM47 (transmembrane protein 47)
- MEIS2 (Meis homeobox 2)
- TGFB1 (transforming growth factor beta 1)
- SFRP4 (secreted frizzled related protein 4)
- MECOM (MDS1 and EVI1 complex locus)
- CD2 (CD2 molecule)
- AQP1 (aquaporin 1 (Colton blood group))
- GPR37 (G protein-coupled receptor 37)
- GPNMB (glycoprotein nmb)
- VEGFA (vascular endothelial growth factor A)
- VAMP2 (vesicle associated membrane protein 2)
- FOXF1 (forkhead box F1)
- EPHX1 (epoxide hydrolase 1)
- MXRA5 (matrix remodeling associated 5)
- ZNF331 (zinc finger protein 331)
- NR4A2 (nuclear receptor subfamily 4 group A member 2)
- ECHDC2 (enoyl-CoA hydratase domain containing 2)
- COL3A1 (collagen type III alpha 1 chain)
- GLUL (glutamate-ammonia ligase)
- RCAN2 (regulator of calcineurin 2)
- ACOT7 (acyl-CoA thioesterase 7)
- CXCR4 (C-X-C motif chemokine receptor 4)
- TRBC1 (T cell receptor beta constant 1)
- TPM4 (tropomyosin 4)
- SH3BGRL (SH3 domain binding glutamate rich protein like)
- CFD (complement factor D)
- TTC3 (tetratricopeptide repeat domain 3)
- SST (somatostatin)
- COL6A3 (collagen type VI alpha 3 chain)
- FHL1 (four and a half LIM domains 1)
- FMO2 (flavin containing dimethylaniline monoxygenase 2)
- LAMP3 (lysosome associated membrane protein 3)
- SHTN1 (shootin 1)
- TF (transferrin)
- ARL4C (ARF like GTPase 4C)
- CD74 (CD74 molecule)
- TYROBP (transmembrane immune signaling adaptor TYROBP)
- SHANK2 (SH3 and multiple ankyrin repeat domains 2)
- NOTCH3 (notch receptor 3)
- ENPP2 (ectonucleotide pyrophosphatase/phosphodiesterase 2)
- CD302 (CD302 molecule)
- HSD11B1 (hydroxysteroid 11-beta dehydrogenase 1)
- LDB2 (LIM domain binding 2)
- PLPPR4 (phospholipid phosphatase related 4)
- LYZ (lysozyme)
- EGR1 (early growth response 1)
- SELENBP1 (selenium binding protein 1)
- EPHA4 (EPH receptor A4)
- RBP1 (retinol binding protein 1)
- COL21A1 (collagen type XXI alpha 1 chain)
- TIMP3 (TIMP metallopeptidase inhibitor 3)
- S100A9 (S100 calcium binding protein A9)
- GPM6B (glycoprotein M6B)
- MXRA7 (matrix remodeling associated 7)
- CAST (calpastatin)
- GM2A (ganglioside GM2 activator)
- MXI1 (MAX interactor 1, dimerization protein)
- COXFA4L2 (cytochrome c oxidase hypoxia associated subunit FA4L2)
- COL6A1 (collagen type VI alpha 1 chain)
- C3 (complement C3)
- CD9 (CD9 molecule)
- SFTPC (surfactant protein C)
- TNNT1 (troponin T1, slow skeletal type)
- PLVAP (plasmalemma vesicle associated protein)
- ARHGAP32 (Rho GTPase activating protein 32)
- MT1E (metallothionein 1E)
- ADH1B (alcohol dehydrogenase 1B (class I), beta polypeptide)
- LTBP1 (latent transforming growth factor beta binding protein 1)
- EGFL6 (EGF like domain multiple 6)
- MEIS1 (Meis homeobox 1)
- CHI3L1 (chitinase 3 like 1)
- CTSK (cathepsin K)
- PRF1 (perforin 1)
- SEL1L3 (SEL1L family member 3)
- H1-2 (H1.2 linker histone, cluster member)
- GSN (gelsolin)
- FGFR3 (fibroblast growth factor receptor 3)
- GPM6A (glycoprotein M6A)
- EFEMP1 (EGF-like fibulin extracellular matrix protein 1)
- ASPN (asporin)
- FAM8A1 (family with sequence similarity 8 member A1)
- MMP12 (matrix metallopeptidase 12)
- STC1 (stanniocalcin 1)
- ENO2 (enolase 2)
- FBLN1 (fibulin 1)
- CSTA (cystatin A)
- PLCB1 (phospholipase C beta 1)
- ADAMTS1 (ADAM metallopeptidase with thrombospondin type 1 motif 1)
- NR2F1 (nuclear receptor subfamily 2 group F member 1)
- SPARCL1 (SPARC like 1)
- TBC1D9B (TBC1 domain family member 9B)
- ESR1 (estrogen receptor 1)
- CTTN (cortactin)
- IDS (iduronate 2-sulfatase)
- CAPG (capping actin protein, gelsolin like)
- A2M (alpha-2-macroglobulin)
- LDOC1 (LDOC1 regulator of NFKB signaling)
- CD84 (CD84 molecule)
- PTGDS (prostaglandin D2 synthase)
- CKB (creatine kinase B)
- COL1A2 (collagen type I alpha 2 chain)
- CAP2 (cyclase associated actin cytoskeleton regulatory protein 2)
- PTN (pleiotrophin)
- CXCL9 (C-X-C motif chemokine ligand 9)
- IDO1 (indoleamine 2,3-dioxygenase 1)
- KCNJ2 (potassium inwardly rectifying channel subfamily J member 2)
- GZMA (granzyme A)
- PTPRC (protein tyrosine phosphatase receptor type C)
- CLU (clusterin)
- BTG2 (BTG anti-proliferation factor 2)
- RAP1GAP (RAP1 GTPase activating protein)
- IGFBP2 (insulin like growth factor binding protein 2)
- AQP9 (aquaporin 9)
- RARRES2 (retinoic acid receptor responder 2)
- CERS2 (ceramide synthase 2)
- ITGB2 (integrin subunit beta 2)
- SFTPA2 (surfactant protein A2)
- PRKCB (protein kinase C beta)
- FRY (FRY microtubule binding protein)
- NUCB1 (nucleobindin 1)
- CD8A (CD8 subunit alpha)
- SLC1A3 (solute carrier family 1 member 3)
- PLBD1 (phospholipase B domain containing 1)
- MMP9 (matrix metallopeptidase 9)
- FOLR1 (folate receptor alpha)
- SERPING1 (serpin family G member 1)
- ERBB4 (erb-b2 receptor tyrosine kinase 4)
- RGS5 (regulator of G protein signaling 5)
- CHN1 (chimerin 1)
- CD44 (CD44 molecule (IN blood group))
- ALDH5A1 (aldehyde dehydrogenase 5 family member A1)

Down-regulated or lower (87):
ABL1, ADGRG2, AKR1B1, ALDH1A1, ARHGAP29, ATP1B1, AURKA, CCNA2, CD24, CEACAM5, CENPA, CKS2, CLTA, COA3, CYP1B1, CYTL1, DKK1, DLGAP5, DNAJB1, FBL, FHL2, FOSL1, GLS, GNG11, H2AX,
HDAC2, HMGB2, HMOX1, HNRNPD, HNRNPDL, HOXA10, HOXA5, HOXC6, HSPA8, IDI1, IGFBP4, IRS2, KPNB1, KRT10, KRT15, KRT7, LASP1, LRP4, LSM6, MARCKS, MET, MRPS16, NID2, NOP56, NUP62,
PAX8, PCNA, PDGFC, PEG10, PLK1, PLK2, POP4, PSMG1, RAE1, RCHY1, RNPS1, RRAS2, RRS1, SCAND1, SCGB2A2, SGCE, SMC4, SPDL1, SYNCRIP, TBC1D4, TCN1, TFPI2, TIMM9, TIPARP, TLE1,
TM4SF1, TNFRSF10B, TNFRSF11B, TUBB4B, UBAP2, UBE2C, USP1, USP22, VAPB, WSB1, XBP1, ZDHHC6

Set: LJP005 HA1E 24H-CGP-60474-1.11
